Ventilator-associated lung injury C0340257 mouse GSE2411 sample 355
Mus musculus, Enrichr library Disease Perturbations from GEO

Study: GSE2411
Set type: genes differentially expressed in disease samples or models against controls
Resource: http://www.ncbi.nlm.nih.gov/geo/

Up-regulated or higher (328):
F3, Timm23, Ipo7, Rpl11, Akap12, Ctsc, Nampt, S100a8, Gabarap, GM20253, Oaz1-ps, Plaur, Cct5, Serpina3n, Gm7334, Fdx1, Gclm, Ms4a6b, Clec4d, Ptgr1, Cytip, Ftl1, Plk2, Rps6-ps4, Rpl10,
Atp6v0c, Chchd2l2, Arhgef12, F13a1, Errfi1, Cfdp1, Hsph1, Rragc, Slc10a6, Emcn, LOC100044627, Esd, Slpi, Fcgr3, Actg1, Dusp6, Nckap1, Acer2, Nme2, Hnrnpc, Icam2, Sdcbp, Ccl6, Hspb1, Dnaja1,
Cnn2, Tsc22d3, Picalm, Pcna, Emg1, Hcar2, Ahsa1, Jdp2, Rpl26, Hspa8, Rcsd1, Fas, Rps3a1, Chordc1, Cyp2b10, Eif4a1, Sqstm1, Rnf44, Tinagl1, Rpl17-ps10, Cd53, Niban2, Aqp5, Cdo1, Skap2,
Npc2, Cxcl15, Maff, Arpc2, Cop1, Rgcc, Tnfrsf1a, Rtn4, Mat2a, Ptpn1, Il18r1, Ppp4r2, Msrb1, Icam1, Krt8, Rac1, Clta, Clic4, S1pr1, Rpl7a, Fcer1g, Eif4a2, Chmp5, Slfn2, Il1r2,
Abhd17c, Cyth3, Adamts15, Atp6v0b, Rexo2, Cept1, Pla2g7, E430024C06RIK, Rsrp1, Hk2, Rpl36a, Atp6ap2, Slc38a2, Ptges3, Rps5, Gm16374, Paip2, Vti1b, BC031181, Rhob, Fos, Ywhah, Rasl11b, Pdcl3, Actb,
Eif5, Plekha1, Atg3, Vmp1, Adrb2, Rps23, Psenen, Jun, Slfn1, Pim3, Slc3a2, Chka, Gm8225, Susd6, Kxd1, Socs2, Rps17, Krt19, Lcp1, Cstb, Rps2, Hspd1, Lxn, Bri3, Oat,
Btg2, Gadd45g, Dynll1, Gsr, Lmo2, Cyb5a, Zfp36, Rap1b, IL1F9, Hc, Rpl35a, Tpm4, Eef1g, Rpl34, Vcl, Mt2, Fam13b, Lilrb4a, Ran, Cebpb, Pten, Myo1b, Stmn1, Mpeg1, Gm10269,
Rps26, Zfand6, Litaf, Cfl1, Pcbp1, Plac8, Adipor2, Tma7, Csde1, Rpl18, Hsp90aa1, Fxyd5, Ubb-ps, S100a9, Anxa3, Tuba1b, Samd4, Esam, Rpl4, Rpl6, Gng5, Sla, Atp5f1b, Ifngr1, Ctsh,
Mfhas1, Prmt2, Socs3, Alox5ap, Kcnk2, S100a11, Itprid2, Rack1, Klf9, Per1, Lgals3, Mmp8, Cdkn1a, Slc40a1, Rab7, Rps7, Map4k3, Atf4, Cacybp, Napsa, Ppia, Rheb, Cebpd, 1200016E24RIK, Immp1l,
Myl6, Cldn3, Gm12481, Serpine1, Lrrk2, Tiparp, Lsp1, Ctnnb1, Ifit3, Tnfrsf12a, Rpl41, Ddx17, Herpud1, C1qbp, Hspa1b, Alas1, Rps15, Laptm4a, Bhlhe40, Itgb2, Mcl1, Adamts1, Rpl37rt, Sat1, Nfe2l2,
Tyrobp, BC094435, Rpl37a, Wdr1, Nppa, Srgn, Vps26a, Nupr1, Tpd52, Ifitm3, Slfn4, Cd300lf, Sell, Arfgef1, Csf3r, Ccr1, Ddit4, Txn1, LOC100503055, Dusp16, Dusp1, Rpl23, Naca, Ifitm1, Xbp1,
Klf15, H2bc13, Gm6788, Rpl13, Rela, Ptprc, Vps35, Stk17b, Ifitm2, Calcrl, Glipr1, Fh1, Ldha, Ppp1r2, Asah1, Gclc, Snrk, Nfkbia, Npm1, Mdfic, Sorl1, Arln, Fam117b, Rpl8, Selplg,
Ampd3, Actr3, LOC100048552, Bnip3, Rps14, Pnp, Mt1, Pacsin2, Bach1, Rab5if, Sema3c, Rsu1, Myd88, Cldn5, Saa3, Prkci, Snx3, Sgk1, Plin2, Serp1, Arap2, Eif1, Zfp622, Tspan13, Arpc3,
Gm13363, Fermt2, Impdh1

Down-regulated or lower (272):
GM19974, Crip1, Sorbs3, Tagln2, Cat, LOC100503721, Hsd17b11, Lyz1, Inpp5k, Ndufv3, Foxa2, Ripply3, Kdr, Sftpd, Spock2, Tuba1a, Ramp2, Pink1, Cyp2e1, Actc1, Osbpl2, Mfap2, Smad6, Lgals3bp, Bpifa1,
Igfbp3, Ca3, Abcd3, Ptgs1, Retnla, Igfbp2, Sftpa1, Elovl5, Nucb1, Jup, Klhl5, Kdelr1, Acta2, Ly6a, Emp2, Krt7, Clic3, Lrg1, Ldhb, Ptma, Col1a2, Ahr, Col4a1, Itm2c, Scgb1a1,
Sox18, C3, Rpl13a, Igfbp4, Akr1a1, Npnt, Cfd, Itih4, C4b, Cd74, Mfap4, Higd1c, P4hb, Egfl7, Hs3st1, Hpcal1, H2-Eb1, Podxl, Sox13, Psap, Mtch1, Sparc, Arl2bp, Aplnr, Eln, Dbp,
Cyp2a5, Chil3, Mmp2, Lrp1, Wfdc2, Hmgn2-ps1, D17H6S56E-5, Ly6c1, Sox7, 1200015M12Rik, Tmt1a, Mapk3, Gsn, Chi3l1, Plpp1, Pecam1, Tapbp, Acaa2, Alas2, Arrb1, Eci2, Ucp2, Neat1, Fus, H1f0,
Cd99, Hoxa5, Plvap, Rbm3, Hbb-b1, Dazap2, Tmem100, Fasn, Pdia3, Bcam, Ighm, Ezr, Tmcc2, Nr1d1, H3f3b, Mxra8, Prx, Igh-VJ558, Ctdsp1, Vwf, Pigr, Tppp3, Tmem176a, Lpcat1, Smad7,
Irx3, Tgm2, Bag1, Adgre5, Fibin, Itm2b, Slc26a4, Txnip, Pdpn, Calm1, Scnn1a, Srsf5, Hnrnpdl, Lyz2, Irf1, Pmp22, Hpgd, Septin4, Ighg1, Ltbp4, Zfp503, Txndc5, Gas6, Scd1, Vps28,
Lpl, Tmbim6, Tcn2, Dram1, Slc39a7, Cavin2, Lcn2, AW112010, Rab11b, Acaa1a, Myzap, Cyb5r3, Col3a1, Nrarp, Por, Ier3, Ctdspl, Amotl2, Capns1, Eng, Nherf2, Pcdhga10, Klf10, Tek, H1f2,
Igkj1, AY036118, H2-L, Dock9, H2-T23, Acvrl1, Clec14a, Lbp, Thbd, Tent5c, H2-Aa, Scgb3a1, Ptprb, Dennd2b, Sftpb, Igfbp5, Tagln, Slco2a1, Aqp1, AU020206, Gnai2, Arhgef1, S100a16, H2-Ab1, Atp2a3,
Anxa11, Bmp6, Aldh1a1, Eef2, Igfbp7, Cirbp, Cracr2b, Rtl8a, Fmo1, Lpcat3, Gm3579, GM19558, Crip2, Itpkb, Cyp1a1, Ehd4, Dtx3, Bgn, Pnpla2, Igfbp6, Fkbp8, B2m, Rpl39, Mknk2, Ppid,
Hadh, Calr, Vim, Id3, Ager, Sh3bgrl3, Il33, H2-Q7, Ptms, Muc1, Slc34a2, Npr3, Fhl1, Clptm1, Hba-a2, Slc43a3, Shisa5, Ndst1, Tns1, Sult1a1, Ece1, Col6a1, Tle5, Pltp, Chmp1a,
Pcdh1, Selenbp1, Hnrnpk, Igkv8-30, Cav1, Cd81, Man2a1, Myh14, Lamp1, Rpa1, Ehd1, Polr2a, Tbx2, Lyve1, Chchd2, Ear2, Gltp, Jchain, Ear12, Dcxr, Mid1ip1
